GSK3A KD human GSE35200 sample 211
Homo sapiens, Enrichr library Gene Perturbations from GEO

Study: GSE35200
Set type: genes differentially expressed after knockdown, knockout, mutation or overexpression of the named gene
Resource: http://www.ncbi.nlm.nih.gov/geo/

Up-regulated or higher (300):
BLVRB, ID2, RPL8, RPL13A, HEXB, GRN, RPS4X, RPL15, RHOQ, MYL6, SORL1, ITGB2, ENY2, LYN, NACA, MORF4L2, RAC1, SULT1A1, RRAGC, IFI6, MYL12B, SCD, CAP1, AKR1A1, NSMAF,
S100A6, MGST3, ATP6V0E1, HLA-C, ARPC5, HLA-E, CD63, EIF4A2, LGALS1, TOMM7, RPSA2, GPNMB, TPT1, GLRX, PTTG1, DECR1, SLC25A6, SH3BGRL, CLIC1, CTSS, TYROBP, HSPA5, ACTG1, HAX1, CORO1C,
SLC25A3, CSTA, PSAP, FCGR1BP, IL10RB, ATP6AP1, NPTN, CD53, JAK1, CCNA1, LITAF, PSMB4, EVI2A, FTH1P5, ATP6V1H, CARS1, NAGK, CMTM6, ATP6V1B2, LGALS3, CTSB, MTCH1, CYB5R3, ANXA4, SMCO4,
HLA-B, CALM2, AP1S2, CHI3L1, FCER1G, MFSD1, BASP1, TIMP1, NOP53, RPL18A, VIM, LAPTM5, BCL2A1, S100A10, UBE2Q1, LPXN, NDRG1, VAPA, MNDA, DYNC1I2, COMMD3, ATP6V0D1, CCND3, HEBP1, SEC11A,
TMBIM6, SLC20A1, RRAGD, METTL9, HSD17B4, CX3CR1, RPL14, BNIP3L, ACTR10, RPL23A, RPS4XP7, COX7A2, RNASE2, PLOD3, NDUFA13, RPL39, CES1, HSD17B10, ARHGEF6, ALDH9A1, RAC2, CREB3L2, RASSF2, DYNLT1, PPP3R1,
POMP, CAPG, TMSB10, SLC9A6, NPC2, RNF13, IFI30, FTH1, TMEM59, EID1, SNX10, TMEM243, RAB11A, H3P6, CCNG1, TMEM230, IFI16, RPL13AP6, ANXA2P2, FGR, RPS27L, COPB1, PSME1, PGD, CMPK1,
DPYSL2, RTN4, ITM2B, LY86, RAB13, GNAS, RPS20, CTSZ, WDR26, NUSAP1, HIF1A, TCEA1, PSMA1, PTPRC, TKT, ASAH1, ANXA1, CREG1, IGF2R, CLTC, HUWE1, ANXA6, PRDX1, ATP6V1E1, UBE2S,
RPS27, RRM2, ADA2, MORF4L1, LAPTM4A, IDH1, PRCP, PSMB9, RPL22, UBE2L6, PSME2, ATP5PD, PRKAR1A, PFDN5, RPS15A, PRKCB, RPLP0P6, FTL, CLEC2B, UBQLN2, HMOX1, RAB5IF, TALDO1, CSTB, GLA,
ALOX5AP, ANXA5, NDUFS2, OXA1L, RPS6, S100A4, HEXA, RAB27A, VBP1, DAZAP2, MSMO1, GPX4, HLA-A, RABAC1, ELF1, CD48, PLP2, RPS3AP5, PTTG1IP, EVI2B, HCK, GPX1, RNF130, GNS, ACTB,
CFD, TM9SF2, CD99, NEK7, ARL8B, FCGR2B, NDUFA3, MAT2B, EIF3H, RPLP0, MXI1, RPL3P7, GSTO1, DBI, RPL31, FUCA1, ARF4, PAPSS1, SMC1B, EEF1G, NQO1, SEC13, RCBTB2, PITPNC1, MDH1,
TUBA1A, GALNT7, ATP6V1A, APMAP, GABARAP, H2AZ2, ATP5F1C, MS4A4A, SARAF, DYNLRB1, RPL27AP6, CRYBG1, PUDP, ARPC3, NFE2L2, TSC22D3, NDUFB1, CKAP4, S100P, GLB1, CLSTN1, COX7A2L, LYZ, PRC1, IQGAP1,
CTSA, ATP6V1F, SAT1, ATRAID, CCR1, GMFG, GET1, HCLS1, VPS26A, LCP1, SPG21, NKG7, ARL6IP5, COX6B1, RNH1, ANXA2, SCPEP1, CTSH, ARL6IP1, B2M, EEF1A1, PPT1, M6PR, SNX3, DNASE2

Down-regulated or lower (300):
ADI1, AK2, ANKRD28, ANP32A, APEX1, ARHGDIB, ARPC2, ATP5F1B, ATP5MC3, ATP5ME, ATP5MF, ATP5PB, AZU1, B4GALT5, BCAS2, BEX1, BMI1, BOLA2, BUB3, BZW1P2, C1QBP, C8orf33, CCND2, CCT2, CCT4,
CCT6A, CCT8, CEBPA, CEBPB, CEBPZ, CENPU, CFAP298, CFL1, CHORDC1, CHSY1, CKS2, COA7, COPS2, COX6A1, COX7B, CSE1L, CSNK2B, CST7, CTSG, CUL4A, CYCS, DARS1, DDX1, DDX18, DDX21,
DDX39A, DDX5, DHX15, DKC1, DNAJC2, DNAJC9, DNMT1, DNTTIP2, DRG1, EAF2, EBNA1BP2, EEF2, EIF1, EIF1AXP1, EIF2S1, EIF2S2, EIF3B, EIF3CL, EIF3D, EIF3J, EIF3K, EIF4EBP1, EIF4G2, EIF5A, EIF5B,
ELANE, EPRS1, FABP5P2, FBL, GFI1, GGCT, GHITM, GLO1, GNL3, GOLGA8EP, GPI, GSPT1, GSTP1, GTF3A, H2AZ1, H3-3B, HAT1, HDGF, HEATR1, HMGB1, HMGB2, HMGN1, HMGN2, HNRNPA1, HNRNPA1P50,
HNRNPA2B1, HNRNPA3, HNRNPAB, HNRNPDL, HNRNPR, HSP90AA1, HSP90AB1, HSPA8, HSPA9, HSPD1, HSPE1, HSPH1, HYPK, IER2, ILF2, IMPA2, IMPDH2, IRS2, KARS1, LAMP5, LDHA, LMNB1, LOC643287, LOC643505, LOC643576,
LOC728672, LOC728900, LOC730107, LONP1, LRPPRC, LSM7, LYL1, LYPLA1, MCM6, MCM7, ME2, MEIS3, MIF, MPHOSPH10, MRPL16, MRPL3, MRPL4, MRTO4, MSH2, MT1X, MT2A, MTDH, MTHFD1, MTHFD2, MYB,
MYC, MYCBP2, NAA15, NAA50, NAE1, NDUFAB1, NDUFC1, NDUFV1, NHP2, NME1, NOL11, NOLC1, NOP16, NOP56, NPM1, NPM3, NSA2, NSF, NUCB2, NUCKS1, NUCLEOLIN, NUP43, NXF3, ODC1, P4HB,
PA2G4, PABPC3, PAICS, PALM2AKAP2, PCNA, PDHA1, PEBP1, PFAS, PFN1, PHB2, PITPNB, PLAC8, PNP, POM121, PPA1, PPP1R14B, PRDX4, PREB, PRICKLE4, PRMT1, PRPF40A, PRPF8, PSMA6, PSMB6, PSMD14,
PSMD6, PSMG1, PTBP1, PTDSS1, PTMA, PTMAP8, PUS7, RAN, RAP1A, RBPJ, RPA1, RPF1, RPL11, RPL19, RPL21P119, RPL27, RPL30, RPL32, RPL34P27, RPL35, RPL36, RPL36AL, RPL37, RPL7, RPL7A,
RPS13, RPS15, RPS16, RPS17, RPS18, RPS24, RPS25, RPS27A, RPS3A, RPS5P8, RRN3, RRS1, RSL24D1, RUVBL2, SATB1, SERBP1, SERPINB1, SERPINE2, SKIC8, SLC39A14, SLC7A5, SLIRP, SMC1A, SNRPB, SNRPE,
SNRPF, SNRPG, SNU13, SOD1, SPCS1, SRGN, SRM, SRP72, SRSF1, SRSF2, SRSF3, SSB, SSBP1, SSR1, ST13, SUMO2, SUMO2P3, SYNCRIP, TCERG1, TCP1, TESC, TFB2M, TFRC, TIMM13, TIMM8B,
TMA7, TMEM123, TMEM147, TMSB4X, TOP2B, TPP2, TRIM69, TSN, TUFM, TXNL1, U2AF1, UBA2, UBE2E1, UBE2G2, UNG, UQCRC1, UTP11, VDAC1, XRCC5, YARS1, YBX1, ZC3H15, ZFP36L2, ZNF706, ZNHIT6
